# Transcriptional Regulation Myt1 Myt1L GSE103790 2

Organism: Homo sapiens
Source: Enrichr library RNAseq Automatic GEO Signatures Human
Set type: genes differentially expressed between conditions of a GEO RNA-seq study

Up-regulated or higher (250):
TCTA, SCG2, RPS6KA1, CCL2, PIANP, CYP2S1, CLIP3, PNOC, FIBCD1, CTNNA2, RAB15, MARK1, SPTAN1, AK5, ADORA1, RCAN2, THBS1, OSBP2, DRAXIN, GPR162, CADPS, ABCA7, LYPD6, MUC13, NR2F1,
EEF1A2, SCN9A, ANXA6, NPM1P6, CDH7, SAMHD1, TIMP4, ULBP2, GOLGA7B, RHBDD2, REEP2, FAT2, GAP43, PCBD1, DLX3, GATM, PCYT1B, CFI, DNAJB2, PCDH1, RNF112, SLC12A8, ARG2, SYT13, JAG1,
IQSEC1, CTNND2, CAMK2G, VASH1, RTN3, SLC25A4, ZFAND2A, WARS1, SLC43A2, MMP15, HSPA1B, BEX1, HSPA12A, PTPRS, MFSD6, ATP6V0A1, SCN3A, HSPA6, SEPTIN5, FZD1, SLC1A4, GPRIN3, KCNC4, NOS1, TCN2,
ASIC1, FER1L4, KIF3C, EPB41L1, FGF5, UNC5C, B4GALNT1, SAMD14, CX3CL1, MAST1, MCF2L, DKK3, PLPPR4, ABCA3, COL5A1, ABCA2, P4HA2, KIAA0513, MAPRE3, APLP1, GABARAPL1, ACTA2, BICDL1, PCSK1, ULBP1,
ISLR2, KIF26B, DAB2IP, GREM2, SH3BGR, SLC48A1, NUPR1, SV2A, HTRA1, APBB1, TMEM108, ARHGAP36, CHRNA9, EFNB1, PXDN, TAGLN3, IQSEC2, TRIM46, NPDC1, STAC2, EVI5L, NTS, TUBA1A, CXADR, TNIK,
CORO1A, PDE4A, GNG2, PARM1, ROM1, GALNT10, MAP6, PCYOX1L, HSPB8, CRIP2, PPP2R2B, MSX2, EGR2, LONRF2, KIAA0930, THBS3, ATP1B1, SYT11, AHSA1, SYNGR2, DNAJB1, ZNF703, NES, RNF175, GNAZ,
DTX4, SHISA4, LMO2, LYPD1, PGF, SNCA, GABRA2, PLXNA2, DYNC1I1, APBA1, CH507-9B2.1, DPF1, EVL, CD24, GPRASP2, ADAM19, SLC25A42, NACAD, SLC44A2, TUBB2A, ATP6V0E2, OLFML3, ADGRL1, SYP, RASD2,
PMEPA1, PRKCZ, TSPAN7, TP53INP2, MDGA1, ANKRD34A, MPC1, THY1, ZNF385D, EGLN3, ACP5, P4HTM, PLOD1, KCNAB2, DHCR24, TMEM178B, CALCB, NDRG4, EPHA3, TSPYL2, CNIH2, CPT1C, DMTN, PIR, DAPL1,
PRSS3, SULT1A1, NLGN2, AKAP5, CLU, CYTIP, ST3GAL5, SARAF, SHROOM2, PARD6A, SLAIN1, DIRAS3, VAT1L, MAP2, SCAMP5, PDK4, NCDN, APOL2, PDZD7, RTN1, TNFRSF21, SIPA1L2, MAN2A2, AMIGO2, PCDH10,
DNAJC6, CPE, BSCL2, PCDH7, PRKACA, PIK3C2B, TM7SF2, PTHLH, NMB, ATL1, ST8SIA5, SLC7A8, ERMN, ABCD1, CLSTN3, RPS6KL1, EMILIN2, SAMD11, MLLT11, SLC1A1, DLX5, FAIM2, CELSR2, CEMIP, HSPA5

Down-regulated or lower (250):
ABCC9, ABI3BP, AC013461.1, ACO1, ACP3, ACSS3, ADAMTS1, ADAMTS5, ADAMTS6, AJUBA, ALDH1A3, ANTXR2, ANXA1, AOX1, APBB1IP, AQP9, ARHGAP18, ARHGAP19, ARSJ, AXL, BAZ1A, BCL2L12, BDH2, BDKRB1, BIRC2,
BNC2, BTBD3, C10orf90, C18orf54, C1R, C3, CA12, CARD6, CASP8, CCDC80, CCNA2, CCNB1, CCND1, CCR1, CD9, CDCA3, CDCP1, CDH13, CDK2, CFH, CHI3L1, CHI3L2, CPED1, CSF3, CSTA,
CTNNA1, CTNNAL1, CTSC, CTSK, CTSS, CXCL5, CYBRD1, CYP26B1, DENND5A, DIAPH3, DLC1, DPF3, DSG2, DTNA, EBF2, ELF1, ELK3, EMP2, ENPP2, ETS2, EVI2A, EVI2B, FGF2, FGFRL1, FLNC,
FOXP1, FRMD6, FSTL1, FZD2, GALNT4, GALNT5, GBP2, GDF5, GDNF, GINS4, GJA1, GJC1, GLI1, GPX8, GREM1, H2AC6, H2BC12, HBP1, HERC4, HMG20B, HMGA2, HMMR, IFI16, IFI44L, IL11,
IL13RA2, IL1B, IL36B, IL36RN, IL6R, INKA2, INSIG1, IPO5, ITPRIP, JAM2, KBTBD11-OT1, KCNQ3, KCTD4, KDELR3, KIF18A, KIF20A, KIF20B, KLHL5, KYNU, LAMA2, LAMB2, LCN2, LCP1, LIF, LPAR1,
LPXN, LRIG3, LRRC15, LTBP1, MAGT1, MAP7D3, MDFIC, MECOM, MGLL, MICA, MILR1, MME, MMP3, MOXD1, MYO1E, MYOF, MYT1L, NAB1, NAMPT, NBPF10, NBPF14, NBPF19, NDC1, NDC80, NEGR1,
NEXN, NFATC4, NFKBIZ, NID2, NOTCH1, NRG1, NRP2, NUSAP1, OAS2, OTUD7B, PABPC1, PAICS, PALMD, PARD3B, PAX6, PAX8, PBXIP1, PDCD1LG2, PDPN, PLA2G4A, PLPP3, PNLIPRP3, PORCN, POU2F2, PREX1,
PRKD3, PRKG1, PRRX1, PTGES, PTPN22, RAB29, RAB7B, RBMS2, RBPMS, RGMB, RND3, RRAD, RRM2, SDCBP, SEMA7A, SEPTIN10, SERPINB2, SERPINB7, SERPINE1, SH3D19, SHISAL1, SIGLEC15, SINHCAF, SLC35D1, SLC39A8,
SLFN12, SMOC1, SMURF2, SNAPC1, SNTB1, SNX9, SOAT1, SOD2, SOX5, SP140, SPRY2, SPTLC3, SRGN, STEAP1, STEAP1B, STK3, SUCLG2, SYNC, TCF7L2, TEAD2, TFPI, TFPI2, TGFB2, TGFBR3, TGM2,
THBD, TM4SF1, TMEM63A, TMEM71, TMEM98, TNC, TNFRSF10D, TNIP3, TNXB, TOP2A, TRAF3IP2, TRIM38, TTC23, UGCG, VEGFA, VEPH1, VGLL3, WDFY1, WIPI1, YAP1, YBX3, ZC3H12A, ZCCHC24, ZNF217, ZNF521

Study: GSE103790
